Organism: Mus musculus
Source: Enrichr library RNAseq Automatic GEO Signatures Mouse
Set type: genes differentially expressed between conditions of a GEO RNA-seq study

Up-regulated or higher (250):
1500009L16Rik, 2010315B03Rik, 2200002D01Rik, Adora2b, Akr1b8, Ankrd37, Anxa1, Apoo, Aqp5, Areg, Arhgap8, Atp5mk, Avpi1, BC003965, Best1, Bet1, Bex3, Bloc1s2, Blvrb, Bmp1, Bnip3, Bola3, Btg3, Ca1, CAAA01180111.1,
Cd177, Cdc20, Cdc34, Ch25h, Chchd1, Ckmt1, Clec4n, Cnih1, Cox17, Cox19, Crb3, Creg1, Ctps1, Cxadr, Cxcl17, Cyp2c55, Cystm1, Dbndd2, Dbp, Dcun1d5, Dmbt1, Dnmt3l, Dynlt1b, Eapp, Ecm1,
Ect2, Edar, Eif4ebp1, Eno1b, Enpep, Epb41l5, Esd, F13a1, Fam162a, Fas, Fbxl5, Fcgbp, Fgl1, Fndc1, Fpr1, Fst, Fxyd4, Gclm, Gdf15, Glb1, Gm10146, Gm14295, Gm16867, Gm20605, Gm21972,
Gm28557, Gm3650, Gm5526, Gm6741, Gp2, Gramd2a, Gsdmc2, Gzmc, H2ac19, H4c9, Hmox1, Hspb8, Htatip2, Igkv4-50, Isca2, Itm2a, Bri3, Kat8, Krt10, Krt18, Krtcap3, Lefty1, Lgals4, Lilra6, Lilrb4b,
Lrrfip2, Lypd6b, Lypd8, Lyz1, Mal, Manf, Mapk13, Marveld3, Mbip, Mea1, Med21, Mgmt, Mgst2, Micos10, Mlh1, Mmrn1, Mrpl42, Mrpl46, Mrps21, Mrps35, Mt1, Mt2, Mtres1, Muc13, Muc2,
Naa20, Ndnf, Ndufaf2, Ndufaf4, Ndufs6, Ndufv3, Nnmt, Noxo1, Nr1d1, Nr1h3, Nutf2-ps1, Nxpe4, Ocln, Parp3, Pdcd5, Pdpn, Pdzd11, Pdzk1ip1, Per3, Pfdn1, Pgcka1, Phlda3, Pidd1, Plekha8, Pon3,
Ppic, Ppih, Ppp1r13l, Ppp1r14d, Ppp1r35, Prdx1, Prg4, Prkd1, Prr15l, Prss35, Pstk, Pgf, Ptgr1, Pxylp1, Rab15, Rab3il1, Rabggtb, Rad9b, Rasl10b, Retnla, Rgcc, Rilp, Rnf128, Romo1, RP23-457I3.2,
Rpain, Rpl17-ps10, Rpl17-ps8, Rpl29, Rpl3-ps1, Rpl9-ps4, Rps13-ps1, Rps3a3, Rspo3, S100g, S1pr2, Saa1, Scgb3a1, Scx, Selenom, Serf1, Serpinb6b, Spic, Siva1, Slc26a4, Slc33a1, Slc39a8, Slc40a1, Slc48a1, Slc6a14,
Slc7a11, Smim1, Snca, Snx16, Srxn1, Stard6, Stx19, Tatdn1, Tceal9, Tex15, Tff2, Tgds, Thbs2, Timm8a1, Timp1, Tmc5, Tmem120a, Tmem139, Tmem181b-ps, Tmem242, Tmem243, Tmem273, Tmem37, Tmem42, Tmem62,
Tnfrsf12a, Tnfsf9, Treml4, Trib3, Trim15, Tspan4, Ttyh1, Txlng, Ubald2, Ugt1a1, Upp1, Uqcc2, Vamp5, Vill, Vmp1, Vnn1, Wdfy1, Wfdc21, Zc2hc1a, Zfand6, Zfp1003, Zfp637, Zfp968-ps, Zfyve21, Znhit1

Down-regulated or lower (250):
Igkv3-4, Cep120, Gm10709, 2310033P09Rik, Mex3d, Cttnbp2, Fli1, Ipcef1, Mef2d, Akna, Cyb5rl, Adm, Nanp, Mthfd2, Col4a6, Camk1d, Fxyd6, Ppp2r1b, Gm13841, C1qtnf3, Ppp2r2c, Zbtb11, Ighd, Igkv1-117, Hnrnpa0,
Lsp1, Tbc1d4, Gpm6a, Fcmr, Sash3, Card11, Sell, Pcsk6, Was, Gm8210, Vps37b, Lmnb1, Il6ra, Siglece, Septin6, Klk10, Ighg3, Itih4, Il2ra, Asb2, Rec8, Rpl27rt, Rel, Atp6v1b1, Il16,
Jaml, Rps6ka5, Lyplal1, Ilf3, Nup107, Rassf5, Grk6, Evl, Rcsd1, Tespa1, Prkcq, Cr2, Chad, Scn3b, Tmem64, Fads2, Vdr, Cd37, Slc38a2, Prdm2, Fmo3, Aldh6a1, S1pr5, Kcnk5, Foxq1,
Dcdc2a, Gm2427, Cd300e, Bmal1, Cnp, Bank1, Gramd4, Itgax, Spon2, Ccdc88c, Ppm1m, Tbx21, Blk, Abi3, Nxpe3, Apod, Themis2, Pcdhgc3, Mfge8, Cyth1, Alox15, Scn2b, Chchd2l2, Jhy, Tspan33,
Rapgef6, Fscn1, Flt3, Stk10, Gjb6, Prune1, Impa1, Pde2a, Tob2, Stra6, Clec11a, Gm8226, Bdnf, Jakmip1, Cxcr5, Tnfrsf13b, Epm2a, Gm6916, Ace2, Arhgap26, Grap2, Arhgap25, Ankrd44, Selplg, Adcy3,
Cyb561a3, Lnx1, Ighv1-42, Dock2, Ifi208, P3h2, Nr4a1, Hyal1, Calml3, Runx1t1, Gm15610, Ighj2, Zfp966, Map4k1, Gng7, Cd72, Tcf19, Serpina1b, Negr1, Adgre4, St6gal1, Gvin-ps4, Clasp2, Pip4k2a, Ngp,
Mob3a, Ddx10, Rnf26rt, Ighv1-14, Sos1, Zscan2, Cilp, Igkv4-63, Dgke, Stat5b, Eml3, Scube2, H2-T24, Hs3st1, Serpinb10, Nasp, Tlr8, Ccr7, Pou2f2, Gm15459, Layn, Spp1, Trpv6, Gpr33, Dclk1,
Lyz2, Aldh3a1, Muc20, Terf2, Fam78a, Acy1, Clca1, Tma7-ps, Arhgef6, Acsf2, Cx3cr1, Fth1, Lrrc26, Stk4, Wdfy4, Rasgrp3, Msx1, Cd79a, Itih5, Tlr12, Ets1, Dtx1, Amz1, Luc7l3, Gcc1,
Pax5, Ighv1-81, Rarb, Xpnpep2, Snx9, Dgat2, Efhb, Eomes, Prpf38b, Satb1, Chst10, Il9r, Hycc2, Dusp10, Ccl22, Btla, Cd40lg, Evi2b, Foxs1, Barx2, Ermard, Gpr18, Dennd4a, Mcm3, Spn,
Ncoa4, Azgp1, Ear2, Arsb, Gm5641, Upk3b, Cnr2, Gpr183, Cd19, Nmnat2, Stat4, Pik3ap1, Tfrc, Ccr2, Abcg1, Fus, Npas2, Gm5575, Timd4, Zap70, Ear1, Arhgap22, Gimap1, Gsta2, Cd5

Gene set: Lungs Mtb Fth Employing GSE112361 1
Study: GSE112361
